Gene list: CPC002 VCAP 24H-l-741,626-10.0
Species: Homo sapiens
Database: Enrichr library LINCS L1000 Chem Pert
Set type: genes differentially expressed after treatment with a drug or compound
Resource: https://clue.io/

Up-regulated or higher (59):
CAPZA2, MPP3, MEIS3P1, EIF2B3, GNB5, DNAI2, ZXDC, NET1, FERMT2, DLGAP1, CTNNA1, ULK2, NBR1, CPD, NOTCH1, CLTA, CGRRF1, ARHGDIA, EHBP1, BATF, AZGP1P1, SMYD3, SPDL1, NUDT21, AKAP13,
CLPX, GHR, RBMX, CDK2, NMT1, CTBS, GNAI3, DNAJC9, CBFA2T2, IL21R, NAXD, ABCC3, CA14, PLCE1, SLCO5A1, ZXDB, CHRDL1, ACSF2, PPIA, CDC14B, EPS8L1, DSG2, PRPF18, EP400, ZWINT,
ETHE1, CA12, NQO2, BLTP1, DLGAP4, ARHGAP28, MTMR7, CACYBP, AKR1C3

Down-regulated or lower (35):
- CD7 (CD7 molecule)
- TSPAN6 (tetraspanin 6)
- DAXX (death domain associated protein)
- DNASE2 (deoxyribonuclease 2, lysosomal)
- OPLAH (5-oxoprolinase, ATP-hydrolysing)
- GYS1 (glycogen synthase 1)
- ZNF862 (zinc finger protein 862)
- AGL (amylo-alpha-1,6-glucosidase and 4-alpha-glucanotransferase)
- AP3S2 (adaptor related protein complex 3 subunit sigma 2)
- EFCAB11 (EF-hand calcium binding domain 11)
- ATN1 (atrophin 1)
- ANO10 (anoctamin 10)
- NALF2 (NALCN channel auxiliary factor 2)
- HESX1 (HESX homeobox 1)
- MAPKBP1 (mitogen-activated protein kinase binding protein 1)
- ERG28 (ergosterol biosynthesis 28 homolog)
- CALY (calcyon neuron specific vesicular protein)
- RSRP1 (arginine and serine rich protein 1)
- ZNF821 (zinc finger protein 821)
- BNIP3L (BCL2 interacting protein 3 like)
- ATP2B2 (ATPase plasma membrane Ca2+ transporting 2)
- ATP6V1C1 (ATPase H+ transporting V1 subunit C1)
- B4GALT1 (beta-1,4-galactosyltransferase 1)
- RRN3 (RNA polymerase I transcription factor RRN3)
- HLA-DQB1 (major histocompatibility complex, class II, DQ beta 1)
- TFDP1 (transcription factor Dp-1)
- EPAS1 (endothelial PAS domain protein 1)
- ZNF83 (zinc finger protein 83)
- CALCRL (calcitonin receptor like receptor)
- NOP14-AS1 (NOP14 antisense RNA 1)
- ABAT (4-aminobutyrate aminotransferase)
- ALX3 (ALX homeobox 3)
- BLOC1S1 (biogenesis of lysosomal organelles complex 1 subunit 1)
- RMC1 (regulator of MON1-CCZ1)
- C2CD5 (C2 calcium dependent domain containing 5)
